Organism: Homo sapiens
Source: Enrichr library LINCS L1000 Chem Pert
Set type: genes differentially expressed after treatment with a drug or compound
Resource: https://clue.io/

Up-regulated or higher (121):
- ZWINT (ZW10 interacting kinetochore protein)
- ADD3 (adducin 3)
- HDAC6 (histone deacetylase 6)
- EPN2 (epsin 2)
- DENR (density regulated re-initiation and release factor)
- CBLL1 (Cbl proto-oncogene like 1)
- CASP10 (caspase 10)
- CCL25 (C-C motif chemokine ligand 25)
- COL8A2 (collagen type VIII alpha 2 chain)
- RFPL2 (ret finger protein like 2)
- MAIP1 (matrix AAA peptidase interacting protein 1)
- CCNC (cyclin C)
- DNMT3L (DNA methyltransferase 3 like)
- PPARG (peroxisome proliferator activated receptor gamma)
- BUB1 (BUB1 mitotic checkpoint serine/threonine kinase)
- WIPI1 (WD repeat domain, phosphoinositide interacting 1)
- CLTA (clathrin light chain A)
- BCLAF1 (BCL2 associated transcription factor 1)
- EP400 (E1A binding protein p400)
- HEMK1 (HemK methyltransferase 1, mitochondrial release factors N(5)-glutamine)
- FAIM (Fas apoptotic inhibitory molecule)
- CTBP2 (C-terminal binding protein 2)
- MNAT1 (MNAT1 component of CDK activating kinase)
- RFX1 (regulatory factor X1)
- CPNE6 (copine 6)
- EIF1AX (eukaryotic translation initiation factor 1A X-linked)
- ASRGL1 (asparaginase and isoaspartyl peptidase 1)
- HSD17B11 (hydroxysteroid 17-beta dehydrogenase 11)
- MVB12B (multivesicular body subunit 12B)
- DCAF10 (DDB1 and CUL4 associated factor 10)
- ZXDB (zinc finger X-linked duplicated B)
- ADCY2 (adenylate cyclase 2)
- ZXDC (ZXD family zinc finger C)
- PLXDC1 (plexin domain containing 1)
- ADH5 (alcohol dehydrogenase 5 (class III), chi polypeptide)
- ACTG1 (actin gamma 1)
- EDA (ectodysplasin A)
- BCR (BCR activator of RhoGEF and GTPase)
- NOS3 (nitric oxide synthase 3)
- ARHGAP33 (Rho GTPase activating protein 33)
- ABAT (4-aminobutyrate aminotransferase)
- INF2 (inverted formin 2)
- ASMT (acetylserotonin O-methyltransferase)
- CYP51A1 (cytochrome P450 family 51 subfamily A member 1)
- DYNC2LI1 (dynein cytoplasmic 2 light intermediate chain 1)
- HBB (hemoglobin subunit beta)
- JUN (Jun proto-oncogene, AP-1 transcription factor subunit)
- GRID2 (glutamate ionotropic receptor delta type subunit 2)
- SIKE1 (suppressor of IKBKE 1)
- FBXO9 (F-box protein 9)
- CACNG5 (calcium voltage-gated channel auxiliary subunit gamma 5)
- CA4 (carbonic anhydrase 4)
- APOE (apolipoprotein E)
- GLP2R (glucagon like peptide 2 receptor)
- GULP1 (GULP PTB domain containing engulfment adaptor 1)
- CAPRIN1 (cell cycle associated protein 1)
- PTK2B (protein tyrosine kinase 2 beta)
- CCDC22 (CCC complex scaffolding subunit CCDC22)
- PHKB (phosphorylase kinase regulatory subunit beta)
- ATP6V0C (ATPase H+ transporting V0 subunit c)
- CDHR1 (cadherin related family member 1)
- RRN3 (RNA polymerase I transcription factor RRN3)
- CARMIL1 (capping protein regulator and myosin 1 linker 1)
- CDH3 (cadherin 3)
- GTSE1 (G2 and S-phase expressed 1)
- ANP32A (acidic nuclear phosphoprotein 32 family member A)
- CGREF1 (cell growth regulator with EF-hand domain 1)
- BRD2 (bromodomain containing 2)
- SNCA (synuclein alpha)
- FBXL12 (F-box and leucine rich repeat protein 12)
- TRIM13 (tripartite motif containing 13)
- GFAP (glial fibrillary acidic protein)
- SSTR3 (somatostatin receptor 3)
- CIZ1 (CDKN1A interacting zinc finger protein 1)
- ABCA4 (ATP binding cassette subfamily A member 4)
- DAZAP2 (DAZ associated protein 2)
- PKP3 (plakophilin 3)
- ATP1A1 (ATPase Na+/K+ transporting subunit alpha 1)
- CACYBP (calcyclin binding protein)
- SLC30A10 (solute carrier family 30 member 10)
- DNASE2 (deoxyribonuclease 2, lysosomal)
- ELK4 (ETS transcription factor ELK4)
- CYP3A43 (cytochrome P450 family 3 subfamily A member 43)
- KDM4B (lysine demethylase 4B)
- CEP72 (centrosomal protein 72)
- FOXRED2 (FAD dependent oxidoreductase domain containing 2)
- CPSF7 (cleavage and polyadenylation specific factor 7)
- ACBD3 (acyl-CoA binding domain containing 3)
- EMC7 (ER membrane protein complex subunit 7)
- SLC22A1 (solute carrier family 22 member 1)
- ATP2B1 (ATPase plasma membrane Ca2+ transporting 1)
- CORT (cortistatin)
- AKR1C2 (aldo-keto reductase family 1 member C2)
- ATXN10 (ataxin 10)
- PODXL (podocalyxin like)
- CRISP1 (cysteine rich secretory protein 1)
- CCNG2 (cyclin G2)
- CHRNG (cholinergic receptor nicotinic gamma subunit)
- CYP2W1 (cytochrome P450 family 2 subfamily W member 1)
- CROCC (ciliary rootlet coiled-coil, rootletin)
- PLXNB1 (plexin B1)
- GTF2H3 (general transcription factor IIH subunit 3)
- NAXD (NAD(P)HX dehydratase)
- SLC38A6 (solute carrier family 38 member 6)
- NR3C1 (nuclear receptor subfamily 3 group C member 1)
- SLC5A6 (solute carrier family 5 member 6)
- UBE2C (ubiquitin conjugating enzyme E2 C)
- COL1A1 (collagen type I alpha 1 chain)
- ZWILCH (zwilch kinetochore protein)
- POLR3F (RNA polymerase III subunit F)
- C5 (complement C5)
- ATP2C1 (ATPase secretory pathway Ca2+ transporting 1)
- CLDN7 (claudin 7)
- UTP14A (UTP14A small subunit processome component)
- CHRNA9 (cholinergic receptor nicotinic alpha 9 subunit)
- DHRS12 (dehydrogenase/reductase 12)
- AK2 (adenylate kinase 2)
- ERLIN1 (ER lipid raft associated 1)
- GDI2 (GDP dissociation inhibitor 2)
- CCKAR (cholecystokinin A receptor)
- CZIB (CXXC motif containing zinc binding protein)

Down-regulated or lower (39):
- ATP8B4 (ATPase phospholipid transporting 8B4 (putative))
- CALU (calumenin)
- ACOT7 (acyl-CoA thioesterase 7)
- CNIH1 (cornichon family member 1)
- GRM1 (glutamate metabotropic receptor 1)
- COG7 (component of oligomeric golgi complex 7)
- HADHA (hydroxyacyl-CoA dehydrogenase trifunctional multienzyme complex subunit alpha)
- EED (embryonic ectoderm development)
- NOX4 (NADPH oxidase 4)
- CDC6 (cell division cycle 6)
- IFT74 (intraflagellar transport 74)
- KCND3 (potassium voltage-gated channel subfamily D member 3)
- CDC16 (cell division cycle 16)
- BTD (biotinidase)
- OR7A5 (olfactory receptor family 7 subfamily A member 5)
- ADCK2 (aarF domain containing kinase 2)
- LHCGR (luteinizing hormone/choriogonadotropin receptor)
- SNX11 (sorting nexin 11)
- DNPH1 (2'-deoxynucleoside 5'-phosphate N-hydrolase 1)
- IL17RC (interleukin 17 receptor C)
- ANAPC5 (anaphase promoting complex subunit 5)
- MYO1F (myosin IF)
- IMPG1 (interphotoreceptor matrix proteoglycan 1)
- MPP3 (MAGUK p55 scaffold protein 3)
- CD320 (CD320 molecule)
- PGGT1B (protein geranylgeranyltransferase type I subunit beta)
- ABHD2 (abhydrolase domain containing 2, acylglycerol lipase)
- PPWD1 (peptidylprolyl isomerase domain and WD repeat containing 1)
- EGFR (epidermal growth factor receptor)
- CYP4A11 (cytochrome P450 family 4 subfamily A member 11)
- AGPAT4 (1-acylglycerol-3-phosphate O-acyltransferase 4)
- ITCH (itchy E3 ubiquitin protein ligase)
- OR10J1 (olfactory receptor family 10 subfamily J member 1)
- LAMA3 (laminin subunit alpha 3)
- DUSP3 (dual specificity phosphatase 3)
- CCL22 (C-C motif chemokine ligand 22)
- ITGB2 (integrin subunit beta 2)
- COPZ1 (coat protein complex I subunit zeta 1)
- TADA3 (transcriptional adaptor 3)

Gene list: CPC006 A549 6H-dl-pdmp-64.0
